# azacitidine DB00928 human GSE29077 sample 2545

Organism: Homo sapiens
Source: Enrichr library Drug Perturbations from GEO
Set type: genes differentially expressed after treatment with a drug or compound
Resource: http://www.ncbi.nlm.nih.gov/geo/

Up-regulated or higher (290):
AARS1, CDC23, BRD2, BCAS2, USP8, TCERG1, HAUS3, TRIP4, PSPC1, RAE1, TMEM87A, TFB2M, TNFRSF10B, TSPYL1, ZNF140, TNPO1, GOLPH3, DUSP6, CDKN2AIP, MT1H, TNFRSF12A, INTS13, OFD1, YTHDF3, YME1L1,
DPF2, ZCCHC8, LRIF1, GNPDA1, BTN2A1, SLC7A5, PPP2CB, MAFF, DDX24, YRDC, PPP2R2A, RPS27, KHDC4, MT1X, BPTF, GNL2, AMOTL2, HYOU1, IFRD1, SNHG32, ICE2, XAGE1B, SEC62, CSGALNACT2, COX7A2L,
PPP1R11, FAM21D, CARS1, RBPJ, MRPS18B, HNRNPH2, GHITM, RGPD8, NCOA4, RPAP3, SP3, TRMT112, HERPUD1, CHIC2, KDM3A, LSM14A, GATAD1, GTF2B, ERBIN, PMAIP1, NARS1, NQO1, SEPHS2, CCNI, RPLP1,
UAP1, CEBPB, GADD45A, UBXN4, EIF2S2, MTHFD2, SNW1, UPF3B, ZNF207, VPS26A, YTHDF2, BIRC2, KLF10, TAC1, ASNS, TGS1, NDFIP1, SMG1P2, CNBP, PNRC1, C8orf33, TDRD12, SNHG17, MORF4, SON,
SERINC1, GARS1, RPP21, RBM4, BTG1, NPIPB5, FTL, DYNLRB1, PRNP, MT1HL1, PDCD10, RAP1B, RALA, HSPA5, RHOB, PDCD6IP, HMOX1, IARS1, TXNRD1, FAM168B, MRPS22, SMG8, IER2, PPP2CA, ZZZ3,
TDP2, EIF1, UFM1, PITPNB, TARS1, RBM22, EIF3A, COPS5, GOT1, SNRPB2, DCP2, ANXA5, EPRS1, MRPS30, RSL24D1, DDX5, EIF3D, XPOT, CIRBP, RIOK3, SEC24B, RNF7, MAPK6, SETD5, LRRC47,
GOLT1B, KCMF1, MT2A, SAT1, KAT7, PKD1P1, MARS1, MTCH1, C5orf22, UBC, SLC39A14, XBP1, ARF4, MATR3, RBM39, RAB32, RB1CC1, CCN2, SEC16A, NIBAN1, RND3, TRIB3, SARS1, ANKRD11, DCPH1,
OSTM1, PEA15, NGRN, TES, CNIH1, PSMD10, ISCU, YARS1, SCAF11, GFPT1, RPS16, GOLGA5, DENR, MTO1, CCDC59, ATF3, RPF1, MAP1LC3B, MORF4L1, RBCK1, MAGEA2B, NELFA, PYROXD1, NPIPA1, DNAJB6,
DDIT3, ZNF146, GTF2H5, EIF4A2, POM121C, LIN37, COIL, SEC31A, HDAC9, NFE2L2, DMTF1, FAM13B, SLC4A1AP, MKNK2, ATF4, SLC35F2, MMADHC, AGO2, DIABLO, COMMD8, UPP1, TBPL1, WARS1, HOXC6, HSPA9,
AMMECR1, DDIT4, LAMP3, DDX50, MRPL49, IDH1, MRPS10, GCLM, AP1G1, ESF1, PNRC2, NCBP2, TJP1, SLC38A1, TSG101, ZNG1F, TMBIM6, SLC3A2, BEX4, SQSTM1, BANP, HSPA13, MTMR6, PFDN2, CEBPG,
NBPF15, RPL24, SCAF8, LUC7L3, LIMA1, UBE2V2, UBQLN2, PTBP1, ZNF302, ZNF410, TCEA1, ALKBH1, CSNK1A1, FTH1P5, EIF5, SIRT1, TIMP1, RNF11, NRIP3, GOLGA6L5P, HEY1, DNTTIP2, ATG101, NBPF10, FLNC,
TAF7, JMJD1C, MOAP1, SCNM1, SPG11, EMC2, WASHC2C, CCDC28A, EIF1B, FNTA, MAGEA12, RRN3, THAP9-AS1, JUN, MARCHF7

Down-regulated or lower (310):
PARK7, UQCR11, CBX5, TMEM14A, ASPM, SLC20A1, COX5A, CTSC, PFN2, PGK1, GAGE12I, F2RL1, DHFR, AMIGO2, PRDX4, LDHB, COX7C, DBI, NME1-NME2, RPL10, ACTN1, ATP5PB, CDK2AP1, ITGA6, C19orf53,
ZWINT, PHB2, SPP1, COX6B1, HSP90AB1, COX7B, HJURP, TM4SF1, GCSHP5, HNRNPAB, TPM1, LDHA, IFNGR2, JPT1, AURKA, G0S2, FKBP3, HNRNPA1L2, PHB1, CD59, ALDOA, MCM6, EMP3, ITM2B, LASP1,
NT5E, ATP5F1E, CCNB2, ATP5F1C, HNRNPD, HMMR, RBBP7, SET, FDFT1, ATP5F1B, STC1, HMGB1, CTAG1A, DLGAP5, PTX3, IFITM3, PPIB, RACGAP1, HNRNPC, PSMA4, RAN, NUSAP1, PLP2, ATOX1, RPA3,
CSDE1, SNRPD3, RBMX, SOD1, TUBB, PLS3, DUT, MIF, ID1, DSTN, GLDC, HNRNPA2B1, STRA13, VCL, SMURF2, PSMG2, CCNG1, S100A10, PDCD5, GAPDH, SDCBP, TUBA1A, ACTN4, MYBL1, BLOC1S5,
FABP5, CBX1, PSMB3, KPNA2, CCNB1, SPC25, HMGN1, RPS9, NME1, SNRNP25, CCN1, BUB1B, SETP4, CENPA, MYOF, EHD4, BZW2, RPL10A, LBR, MAD2L1, SPCS1, ANXA1, CEP55, SLC25A5, CLIC1,
DERA, STEAP1, UBE2C, PLAU, TPI1, RPS15, ADI1, UBE2E3, CETN3, HNRNPA3, CTNNAL1, PABPC4, PKM, ATP5MF, B2M, ECI2, HMGN3, PRMT1, PBX3, TYMS, HSPE1, ATP5PD, SMS, EBNA1BP2, MSN,
TOP2A, H3P6, C1QBP, APLP2, POP5, ANP32E, AP2S1, PCNA, CDK4, ACAT2, SERPINE1, YBX1, ENO1, DYNLL1, ATP5F1A, PTTG1, DBF4, PHLDA1, ATP5ME, HSPA1A, HPRT1, YWHAQ, GAGE5, RAD51AP1, LOC728825,
CKS2, CCNA2, GMNN, SUMO2, HMGA2, H4C3, GPX4, CD44, NUCKS1, RRM2, KRT18, ANP32A, DDAH1, SNRPF, PLAC8, BEX3, TMSB10, NDC80, IFITM2, SNRPD2, CALM1, COTL1, MCM7, PPA1, NHP2,
CKAP2, PTMA, TUBB3, FBXO5, GGH, ATP1A1, RIDA, PPP1CC, PLBD1, FOSL1, ATP5MC3, SRSF3, LAPTM4B, ARPC1B, PGAM1, GAGE3, SLC25A6, SEPTIN2, HOXB2, PSME2, PRC1, AP3S1, GNG11, CAV2, TUBA1B,
DDX39A, NPM1, TUBB6, CAV1, PDIA6, HMGB2, ADAM9, POLR2I, XPO1, AXL, RANBP1, SNRPG, CFL1, PTMAP5, RPN2, CALM2, RPL36AL, EIF3K, FBL, CDC20, PPP4R1, UQCRH, TCEAL9, SLIRP, MTHFD1,
POLR2L, TPX2, PTDSS1, TMSB4X, MSMO1, HDAC1, CTCFL, SRSF9, PEBP1, PRDX1, ARL6IP1, H2AZ1, HNRNPA1P10, ANXA2, TMEM123, TRMT5, PEG10, PLIN3, QARS, CDKN3, MDH1, PRDX6, VIM, TMEM158, PSMC5,
TTK, ATP5MC1, PLAUR, SRSF2, FAM3C, SCD, LOC283683, DNMT1, PCLAF, ECT2, CDCA3, RLIM, TMA7, COX6C, NAP1L1, HSP90B1, TUBB4B, PFN1, AHNAK2, TUBA1C, CLNS1A, PRR11, EIF5A, SAC3D1, MIR1244-3,
MCM3, CDK1, GAGE12C, H2AZ2, NSA2, UGCG, TRIP13, AHCY, LGALS1, TOMM40

Study: GSE29077
